5211181
Homo sapiens, DSigDB

Evidence: expression signature from Connectivity Map microarrays

Up in MCF7 cells (2):
CYP1A1, CYP1B1
